HNF4G (DataSet_01_320)
Homo sapiens, KnockTF

Method: differential expression after knockdown or knockout of a transcription factor or cofactor; direction is not given

Most changed genes, in the source's order (500):
AKR1C3, SLC20A2, BAIAP2L2, SLC45A3, ODAD3, CLDN11, DISP1, ASB9, AKR1C4, PRSS23, NET1, SPINK1, VIM, ALB, TMED6, CRIP1, PRUNE2, CRYZ, TOX3, MUC13, HBA1, MT2A, FOLH1, PROCR, STOM,
ANG, TMT1B, CEACAM6, UGT2B15, PON1, UBE2H, SLC2A12, IRX5, RAMP1, ACSL1, CSRP2, NCAM2, MYO1A, MT1G, HBA2, TNS3, UGT2B17, H2BC21, SEMA6A, CPLX3, BMP2, DHRS3, PTCH1, CX3CL1, RNASE4,
TNFRSF21, TRNP1, KIF12, TUBB2B, DDIT4, ELF5, HGF, ATF5, ACADL, IL13RA2, UGT1A1, BCHE, LAMA5, NMB, ID1, KDM5B, COXFA4L2, BAMBI, UGT2B7, ANXA1, LOC145837, SLC16A3, NANOS3, HMGCS2, MAOA,
MT1A, CA12, C1QL4, STARD10, PTBP2, TUBA4A, MMEL1, H2AC18, IGFBP3, ID3, EVL, MAPK13, CCN2, STC1, MOB3B, TMEM62, SUSD2, SLC71A3P, DYNLRB1, FAM111B, TSPAN8, MGC87042, CNTNAP2, TMBIM1, PDK4,
HLA-DMB, STK39, CALCA, RASIP1, LEF1, TMEFF2, FBN2, TMT1A, TIMP1, NXPH1, SLC17A7, PRR16, HDDC2, LAMC1, RHPN2, DAPL1, SNX10, PRELID1, TMPRSS2, RAB34, ST3GAL1, LGALSL, GAS2, CAP2, FLNC,
YRDC, JUND, HTATIP2, GLIPR2, ALDOC, UBAC1, SYT4, RWDD2A, KCNJ8, MXD4, APOC1, FSCN1, IFNGR1, GNMT, FABP7, UGT2B11, A1CF, CASTOR3P, VIL1, STX19, ARFGEF3, SHROOM3, PLTP, YARS2, DRC10,
ERRFI1, KISS1R, RNF20, PRAC1, KBTBD11, TANC1, ISYNA1, TSPAN3, DNAJC12, PJA2, UGT2B10, GSTA3, JUN, HOXB13, CERS2, FLNB, SCNN1A, TBPL1, SPRED2, CHST15, HNF1A, DUSP1, PIN1, SOX21, MDC1,
RHOBTB3, H2AC25, DUSP8, CD2BP2, ALKBH5, ADAMTS1, XRCC3, AKR1C2, OXR1, SLC25A39, RDH5, TSPAN1, CCDC74B, MT1H, DUS3L, SH3BGRL2, SNRNP27, TACC1, IRX3, NME4, TEX264, LRRC26, POLD2, NKX3-1, PRSS8,
PGM3, TC2N, MAP1B, TNC, GRIN3A, OXCT1, MOK, STAT6, TARBP1, CHPT1, SLC12A9, MT1X, HSPB6, NOC2L, CREB3L2, RHOB, DDAH2, NDRG1, DSEL, NT5DC2, MST1, CYP4V2, MAPRE3, SLC1A1, CCNK,
KMT5A, PPP3CA, GNPTAB, CXADR, SECISBP2L, ATP1B1, KRT8, ACSM3, TNIP1, SLC38A4, PFKP, CRELD2, FTO, TARP, FOXN2, IDH2, YBX1, CHFR, CALCOCO2, HSD17B7, ACTN2, ADRB2, MT1E, DDX46, RCAN2,
FAM43A, CDC20, MESP1, SDC4, HES1, SASH1, SCIN, ADRA2A, KHK, RAP1GAP, ANKRD37, PHIP, SPG11, DRAM1, ADGRG1, TRIM2, APOE, USP3, SNCA, ANXA2, RHOF, SLC35A3, GAL, SIDT2, IFT57,
NT5C2, FKBP4, AUTS2, GPR137B, SPOCK1, SCARB2, DBN1, TYMS, CD248, CALD1, EFHD1, LRP11, SKIC8, STYXL1, CPE, PATL1, POMGNT1, KLK11, PLPP1, PARM1, GATA3, ACP3, MACROH2A2, SERPINB1, PDE4D,
ADGRB3, SLC31A2, SLC25A22, EVI5L, FOXM1, C5, RAB31, DCAF6, MVP, ATP6V1A, CHGB, ELF4, YDJC, PPM1E, ENPP4, COA4, CARD10, LOC400657, TRAP1, SEL1L3, RIPPLY3, SUZ12, KAT2A, DHDH, IGFBP2,
MAPK6, LOC339535, EFNA1, PIP4P2, GTF2E2, LRRC49, GPR180, LOC401397, SIPA1L2, CALCB, PCDH17, EDEM1, SNORA9, WSB2, GADD45G, S100A10, RDX, NRGN, HSPB8, DNAH2, RRP15, UBE2Q1, SOD1, TXLNA, ME1,
MAPK3, HACL1, RABGAP1, RPRML, EVA1B, MELK, MAFB, FCHO1, DLAT, H2AC19, PLSCR3, ELMO3, GLS, ACTR10, PRSS3, TUFT1, REEP1, RAB21, UBE2K, IFI35, ARPC1A, LETM1, FYCO1, DPY19L1, ATP6V0D1,
DENND5B, CAPN5, TMEM79, HYOU1, SLC6A17, PHETA2, KATNB1, LDHD, TLN1, BRI3BP, PTGER4, KIF5C, MYL6B, TRIAP1, PDLIM1, PLD6, AEN, GOLIM4, PAFAH2, ANKMY2, PON2, FBXO8, IFNGR2, SSBP2, CTNNA2,
STEAP2, BEX2, SLC25A4, NRSN2, CANT1, PRPS1, RGS2, SERPINI1, SV2A, MKNK2, RENBP, PLOD3, LPIN1, LOC148413, MYB, ATP6V0E2, NAA60, SLC2A8, GMDS, CPNE4, MPP1, TXNDC12, S100P, KLK4, SNHG1,
DHRS2, UBA6, ST13, LRRFIP1, ZNF680, RNF220, CPT1C, LMNB2, RAB6A, GTF3A, OSBPL8, LMNA, TSPYL1, TMEM121B, POP7, TMEM47, SLC11A2, DUSP28, DTD1, CPS1, PHB1, GRM8, HSPA5, POLE2, GAPVD1,
BCYRN1, ARG2, SQLE, DPYSL4, COL5A2, GNA11, CAMK2N1, LMTK3, EPAS1, TMEM33, SLC49A4, STAMBPL1, CCDC47, PALS1, CDH10, ARL9, ESRRA, RRAGD, GPNMB, RXRA, SCARNA10, EPHB3, PRKCA, ADM, TSPAN13,
PNKP, PEX19, GTSE1, TACSTD2, CSTB, C8G, SEZ6, MRPL17, KANSL3, SERPINE2, PPAN, MIF4GD, OAZ2, TOMM22, DNAJC22, NSUN6, TBC1D2B, NRBP2, MCCC1, ISG20L2, DDAH1, OSTF1, TP53INP1, MEPCE, TTC14
